Gene set: CPC007 A549 24H-ncgc00183412-01-10.0
Species: Homo sapiens
Database: Enrichr library LINCS L1000 Chem Pert
Set type: genes differentially expressed after treatment with a drug or compound
Resource: https://clue.io/

Up-regulated or higher (86):
ABCA5, ABCA6, ACSF2, ADCY2, ADCYAP1, ANK2, AP1S1, AP3B1, APOE, ARHGAP26, ATP5PF, ATP6V0A2, B9D2, BAX, BCR, C2CD5, CA14, CASP10, CBLL1, CCDC177, CCDC30, CD4, CD80, CDHR1, CEP104,
CEP76, CFLAR, CIB2, CLCNKB, CTNNA1, CYP2E1, CYP3A43, DAPK1, DCAF11, DDX31, DTL, DTX2, DUSP6, E2F1, EFCAB11, EIF1AX, EMX1, EPAS1, EPRS1, FBXO7, FBXO9, FERMT2, FFAR2, GFAP, GHR,
GNL3L, GPATCH8, GPD2, GRID2, GRIN1, H1-10, HOOK2, IDUA, IFNW1, INF2, ITGAE, KCNK5, LHFPL6, LINC00574, MIIP, MISP, NSUN5, NSUN5P1, OGT, P4HA2, PAF1, PIGF, PPFIBP2, PPIA, PPP2R5D,
PRX, SHB, SLC4A5, SNCA, TCERG1, TRIM13, WBP1L, XPNPEP2, ZNF821, ZNF862, ZNF91

Down-regulated or lower (47):
- ADGRE3 (adhesion G protein-coupled receptor E3)
- ALDH3B1 (aldehyde dehydrogenase 3 family member B1)
- ARHGAP28 (Rho GTPase activating protein 28)
- ARHGEF2 (Rho/Rac guanine nucleotide exchange factor 2)
- ASB8 (ankyrin repeat and SOCS box containing 8)
- ASPH (aspartate beta-hydroxylase)
- ATF4 (activating transcription factor 4)
- ATP4A (ATPase H+/K+ transporting subunit alpha)
- BGN (biglycan)
- BTD (biotinidase)
- CALCRL (calcitonin receptor like receptor)
- CCND2 (cyclin D2)
- CD44 (CD44 molecule (IN blood group))
- CDK16 (cyclin dependent kinase 16)
- CHST3 (carbohydrate sulfotransferase 3)
- CILP (cartilage intermediate layer protein)
- CRHR1 (corticotropin releasing hormone receptor 1)
- CRLF1 (cytokine receptor like factor 1)
- DECR2 (2,4-dienoyl-CoA reductase 2)
- DHRS12 (dehydrogenase/reductase 12)
- DOP1A (DOP1 leucine zipper like protein A)
- DPF2 (double PHD fingers 2)
- DSP (desmoplakin)
- EML3 (EMAP like 3)
- ENO1 (enolase 1)
- FGFR3 (fibroblast growth factor receptor 3)
- FOS (Fos proto-oncogene, AP-1 transcription factor subunit)
- GGTLC2 (gamma-glutamyltransferase light chain 2)
- GPAA1 (glycosylphosphatidylinositol anchor attachment 1)
- GPX7 (glutathione peroxidase 7)
- GYG2 (glycogenin 2)
- HCG4B (HLA complex group 4B)
- HYOU1 (hypoxia up-regulated 1)
- ICMT (isoprenylcysteine carboxyl methyltransferase)
- IPO13 (importin 13)
- LAMA3 (laminin subunit alpha 3)
- MYRF (myelin regulatory factor)
- NOTCH1 (notch receptor 1)
- NPEPL1 (aminopeptidase like 1)
- OGDH (oxoglutarate dehydrogenase)
- OR10J1 (olfactory receptor family 10 subfamily J member 1)
- PHC1 (polyhomeotic homolog 1)
- PKLR (pyruvate kinase L/R)
- REEP4 (receptor accessory protein 4)
- RPA1 (replication protein A1)
- ST7 (suppression of tumorigenicity 7)
- TNIP1 (TNFAIP3 interacting protein 1)
